SAHA Liver 0.67g GSE63943
Mus musculus, Enrichr library RNA-Seq Disease Gene and Drug Signatures from GEO

Study: GSE63943
Set type: genes differentially expressed between conditions of a GEO RNA-seq study
Resource: http://www.ncbi.nlm.nih.gov/geo/

Up-regulated or higher (498):
G3bp2, Ldha, Chd4, Cxcl13, Tgoln1, Slc6a13, Usp50, Ubc, Tuba1c, Cyp26a1, Apoc2l, Xdh, Slc17a4, Col27a1, Slc25a15, Gcat, Hsph1, Desi2, Cth, Shtn1, Gck, Ski, Gnmt, Fkbp5, Bsg,
Thrsp, Cep85, Rhod, Mup10, Crip2, Chdh, Nudt4, Elovl3, Pgpep1, Alpl, Syvn1, Lrp5, Selenoi, Gstm3, Mup14, Epas1, Afg3l1, Vipr1, Hdhd3, Erdr1x, Supt6, G3bp1, Tsc22d3, Clic3, Asb13,
Tns1, Ahnak, Hsd17b2, Bmp1, C8a, Htt, Abhd2, Susd4, Pdxk, Fpgs, Cd81, Cyp2c54, Frmd4b, Gpt, Apom, Surf4, Sigmar1, Etnk1, Actn4, Gapdh, Dag1, Nr1i3, Serp1, Pde4dip, Gsta3,
Myrf, Cps1, Snhg11, Afmid, Rnd2, Acat3, Lman2, Serpina3m, Hspa8, Nav2, C2cd2l, Col18a1, Orm3, Sgk2, Uroc1, Gsta4, Gsta2, Sdc1, Sec16a, Ubqln1, Tmem248, Lasp1, Hspa5, Rarres2, Cyp2d26,
Nomo1, Pigr, Saa4, Adam11, Abca1, Mtmr4, Ncor2, Odc1, Abcc3, Mtrnr2l7, Pdia4, Wbp1l, Morf4l2, Creld2, Nfil3, Ftsj3, Nectin2, Rfxank, Ces1g, Zbtb20, Tmed9, Aldh1l1, Sec24c, Nat10, Nucks1,
Myo1e, Ube2g2, Apoc3, Helz2, Dst, Ptprb, Ahcy, Abcb4, G0s2, Itga5, Idh2, Flnb, Tmem37, Hsd3b7, Hipk2, Hspa4l, Preb, Gstp1, Lpp, Litaf, Kif13b, Gstt3, Dcn, Ggcx, Gldc,
Copg1, Neb, Scarb1, Fkbp4, Ppp1r3b, Sec61a1, C3, Ero1b, Mup13, Lars2, Acnat2, Slc38a10, Ubr4, Baat, Rnf144b, Hyou1, Ccnd1, Hnf4a, S100a10, Gm8355, Eps8l2, Suox, mt-Nd3, Mapk14, Ptprf,
Ces2c, Rcan1, Tysnd1, Lrrc58, Mug1, Mapk8ip3, Rorc, Zbtb16, Reln, Caprin1, Tsku, Ndrg2, Psen2, Nid1, Mapkapk2, Trim2, Pnp, Hsp90ab1, Dnaja1, Cyp3a11, Aldh4a1, Ppl, Mcfd2, Cdh1, Gtf3c1,
Tmem38b, Sptbn1, Colec10, Serpina4-ps1, Eif3a, Lonp1, Twnk, Srprb, Lrp1, Gpx4, Lsr, Eif1a, Apob, Supt5, Tpcn1, Hdlbp, Hacl1, Als2cl, Mpnd, Prodh, Acox2, Mlec, Parp16, Nsmf, Cxadr,
Cgn, Acmsd, St3gal5, Tubb2a, Gpc4, mt-Nd4, Larp1, 4833439L19Rik, Abcb11, Ehd3, BC029214, Sardh, Gpd1, Prox1, Ecm1, Sdr42e1, Igfbp2, Tcim, Gm14387, Ftcd, Cyp2f2, Abat, Pgk1, Lgalsl, Slc35e1,
Tor1b, Gbf1, Rhbg, Mup9, Nat8, Kmo, Sult1a1, Lad1, Myo1c, Manf, Aldh1b1, Sptan1, Slc22a7, Igfbp1, Aldh7a1, Hspa13, Cd36, Plec, Atp6v0d2, Tlcd4, Ephx1, Slc29a1, Kyat3, Itih5, Pxmp4,
Proser2, Bltp2, Gsta1, Cry1, Slc30a10, Pcx, Serpina3k, Itih3, Dmxl2, Comt, Gmppb, Palld, Ildr2, Irf2bp2, Trp53inp1, Nr0b2, Pdlim1, Eif4ebp3, Pdk4, Sec22b, Mmp15, Pnkd, Anxa6, Esr1, Slc25a25,
Ttyh2, Etnppl, Slc25a10, Crls1, Tuba4a, Aass, Gpx1, Serpina1e, Clpx, C8b, Dnajc3, St3gal1, Serinc3, Aco1, Ppa1, Cyp2c70, Tex2, Dnaja3, Sec14l2, Ppp1r3c, Chd9, Stra6l, Ethe1, Glul, Dus1l,
Abca2, Tmem150a, Ugt1a9, C6, Hjv, Rhou, Lipa, Mlxipl, Hexim1, Myo1b, Gask1a, Lrrc3, Asl, Uggt1, Chka, Selenbp2, Sik1, Rrbp1, Arhgef19, Ccl9, Dhrs1, Slco2a1, Tsr1, Aldh1a7, Tjp3,
Agpat2, Tgm2, Edem1, Sult1e1, Ttpa, Clint1, Trabd, Enpp2, Calr, Bhmt2, Cldn1, Saa1, Bhmt1b, Tars1, Cdkn1a, Hao1, Actb, Nolc1, G6pc1, Kpnb1, Cpn2, Ccs, Slc17a3, Apoc2, Hal,
Bag3, Prkar2a, Glud1, Mat1a, Ece1, Ces2a, Cyp2c50, Arhgdia, Cdk5rap3, Cltc, Angptl8, Slc16a5, Abtb2, Tat, Apoa4, Ivd, Nedd4l, Ablim1, Tsc22d1, Net1, Kifc3, St6galnac6, Slc47a1, Marco, Glyctk,
Hsp90aa1, Atp2a2, Nr1i2, Mup18, Tecpr2, Slc45a3, Bgn, Gm29216, Bcl6, Canx, Plin5, Tstd1, Actg1, Shfl, Ap2a2, Upf1, Nop16, Nat8f5, Ahcyl, Spcs2, Rgs5, Prelp, Dlst, Pfkfb1, Mal2,
Slc41a2, Gale, Eno1, Zfp950, Rab11fip4, Abcc9, Ddc, H2-Q1, Dhcr24, Osgin1, Vat1, Diaph1, Mup20, Cluh, Cyp2a12, Epha2, Irf6, Insig1, Rangap1, Trf, Saa2, Gpld1, Mmp19, Celsr1, mt-Cytb,
Baiap2, Ptgds, Gstm1, Nectin1, Gcn1, Coq8a, Pgam1, Myh9, Atg16l2, Hdac5, Sh3pxd2a, Ahctf1, Pnpo, Srd5a1, Clock, Rbp1, Gm28438, Ormdl3, Fmo5, Krt8, Insig2, F11r, Fat1, Dennd2b, Cib3,
Lrrc59, Ypel2, Dhtkd1, Cyp4a12b, Sidt2, Sec23b, Krt18, Acsf2, Gm2a, Myh10, Ablim3, P4hb, Slc35b1, Tfrc, Klhl25, Unc119b, Pex5, Dmgdh, Pnrc1, Qsox1, Ahsg, Alb, Dnajb9

Down-regulated or lower (497):
Tmbim6, Chpt1, Acsm5, Cyp7b1, Vcp, Itih1, Cyp1a2, Srebf1, mt-Co2, Entpd5, Steap4, Cd302, Psme1, Gc, Pabpc1, Gna12, Pgrmc1, Pon1, Ech1, Son, Rbp4, Pklr, Ppm1a, Rpl4, Sult2a8,
Iigp1, Mup21, C1ra, Hadh, Vsig4, Laptm4a, Aldh6a1, Rapgef4, Slco1a1, Itih4, Cyp2e1, Kng2, Fads1, Cebpa, Fads2, Igfbp4, Eif4b, Cfhr4, Inmt, Nedd4, Gckr, Arrdc3, Haao, Ghr, Cyp2d9,
Pcyt2, Sc5d, Cideb, Dcaf8, Cfp, Akr1c14, Cyp51, Gpcpd1, Hhex, Ifi27, Rplp1, Ogt, Elovl2, Creg1, Gys2, Aldh3a2, H2-K1, Cfh, Cyp2c68, Cp, Bckdha, Lonp2, 1600014C10Rik, Cdo1, Chuk,
Kif1b, Rpl23a, Pipox, Gabarapl1, Orm1, Oaf, Lcat, Prkd3, Slc22a1, Tmsb4x, Mup11, Nit2, Lyz2, Abcg5, Ces1c, Apol9b, Abcc2, Eci2, Csad, Ftl1, Cfi, Clec2d, Fga, Slc22a30, Rps24,
Apon, Mia2, B2m, Gjb1, Mpc1, Tmem59, Serpina1a, Aadac, Azgp1, Hgfac, H2-Eb1, Slc27a2, Dgat2, Rpl3, C9, Arl6ip1, Phyh, Cisd1, Rps18, Aqp9, Oaz1, Serpinf1, Slc38a3, Mup2, Xylb,
Hsd3b5, Gpi1, Cyp2c29, Gch1, Mup1, Cyp2d10, Cish, H2-Q7, Hdgf, Pcbd1, Cat, Arg1, Gdi2, Ctsb, Serpina1d, Scd1, Rxra, Mup19, Fabp5, Dpyd, Tpt1, Cyp7a1, Selenop, Hc, Acaa1b,
Reep6, Luc7l2, Aspg, Fgg, F12, Slc2a2, Gm15500, H2-T23, Hsd3b3, Apoh, Angptl3, mt-Co3, Gm28661, Hint1, Dbi, Ak3, Ptprd, Ddx5, Ces3b, Apoe, Ireb2, Apof, Adh1, Fasn, Fdft1,
Scp2, Ndfip1, Sult1d1, Rps3, Rdx, Tmem205, Plg, Pbld2, Aldh8a1, Rpl19, Idh1, Xbp1, Adk, Gnas, Irf7, Cbs, Psap, Gamt, Rpl6, Rpl7a, Pfn1, Rack1, Ctsc, Cnbp, Rgs16,
Atp5f1c, Ugp2, Cfhr2, Mtss1, Pah, Atp5f1a, Suclg2, Errfi1, Bhlhe40, Ubb, Lypla1, Hebp1, Msmo1, Fabp1, H2-T22, Rps8, Hp, Ak2, Slc25a1, Npc1, Hsd17b11, Fgb, Eif4g2, Ces1d, Mup7,
Ctsh, Rpl32, Srsf5, Acss2, Nhsl3, Ngp, Apoc4, Cfhr1, Plk3, Ctss, Cd5l, Aox3, Ugdh, Ppia, Cyb5a, Rpl26, Slc7a2, Fetub, Acad11, Rpl7, Ugt2b5, Cyp2c37, Apol9a, Ly6a, Vtn,
Rpl17, Cpt1a, Stat1, Asgr1, Rcl1, Il1rap, Cyp2c67, Nat8f2, Mpeg1, H2-Aa, Gstz1, mt-Co1, mt-Nd5, Ugt1a6b, Ttc39c, Lamp1, S100a8, Ambp, Qdpr, Mug2, mt-Nd2, Prdx1, Ctsd, Brap, Ugt1a1,
Bnip3, F2, H3f3a, Slc27a5, Hsd17b4, Rps20, Por, Anxa7, Acbd5, Fbp1, Rplp0, Sds, Ctsl, Rps17, Tmem176b, Pzp2, Man1a, Lgmn, Ca3, Ang, Mcm10, Abhd14b, Srrm2, Hsd17b13, Cyp3a25,
Rpl10-ps3, Gcdh, Acsl1, Rab43, Lgals9, Dbp, Tprkb, Hmgcs1, Acox1, Tob1, Ugt2b35, Selenbp1, Slc38a2, Nrn1, Eif4a2, Pdia3, Cyp2c23, Aldh1a1, Ebp, Klkb1, C1qa, Hamp, Hpx, Iqgap2, Itgb1,
Serpina6, Decr1, mt-Nd1, Phlda1, Hpd, Abcd3, F5, Cyp4v3, Naca, Bbox1, Adipor2, Rps4x, Rpl10, Got1, Slco1b2, Tmt1b, Lactb2, Rps3a1, Atp5pb, Gpr146, Cd74, Abcc6, Acadl, Apol7a, Fmo1,
Nat8f1, Itih2, Otc, Acly, Clec4f, Slc25a23, Dazap2, Mup16, Etfa, Tdo2, Kng1, Mbl2, Cpn1, Fkbp8, Esd, Sppl2a, Acsm1, Proc, Dio1, Oat, Keg1, Rida, S100a9, Tle5, Ces1f,
Adh5, Pcbp2, Retsat, Gne, Ugt2b1, Bphl, Cyp2j5, Mgst1, Hgd, Masp2, Stard10, Acat1, Hagh, Sephs2, Apoa5, Ly6e, Lcp1, Gvin1, Tfr2, Morf4l1, Upp2, Hsd3b2, Tkfc, Pank1, Fcgrt,
Hpn, C4b, Aldh2, Sat1, Me1, Acaa2, Apoa1, Ptma, Itm2b, Ptms, Serping1, Aldob, mt-Atp6, Acadvl, Slc25a47, Ugt2b36, Man2b1, Etnk2, Nr1d2, Serpina3n, Acsl5, Eef1a1, Rps2, Slc10a1, Abcg8,
Hnrnpk, Cox4i1, Fgl1, Ces3a, Aacs, Bst2, Slc38a4, Lpin2, Eif1, Hmgcs2, Sod1, Sdc4, Tmem106b, Rps9, Sord, Apoa2, H2-D1, Fah, Rdh7, Rpl13a, Pnpla8, Rsrp1, Pck1, C1qc, C1qb,
Pcmtd1, Orm2, Ifitm3, Nudt7, Atp11c, F13b, Idi1, Nsdhl, Rnf13, Slc26a1, Uox, Clmn, Ube2d3, Akr1c6, Uqcrc2, Msrb1, Eef2, Adi1, Hnrnpa2b1, Serpinc1, Hmgcr, Ttr, Rgn, Lamp2, Nr1h4,
H2-Q10, Tef, Pgm2, Tspan12, Alas1, Apoc1, Mia3, Rnase4, Ugt2a3, C8g, Stard4, Hspa9, Cyp8b1, Hibadh, Coq10b, Serpind1, Lpin1, Fdps, Amy1, Prdx6, Bdh1, Serpina1c
